Organism: Homo sapiens
Source: Enrichr library LINCS L1000 Chem Pert
Set type: genes differentially expressed after treatment with a drug or compound
Resource: https://clue.io/

Up-regulated or higher (37):
- PPP2R5B (protein phosphatase 2 regulatory subunit B'beta)
- CEP97 (centrosomal protein 97)
- KLK10 (kallikrein related peptidase 10)
- MVB12B (multivesicular body subunit 12B)
- SFI1 (SFI1 centrin binding protein)
- ADARB1 (adenosine deaminase RNA specific B1)
- B4GALNT1 (beta-1,4-N-acetyl-galactosaminyltransferase 1)
- CD93 (CD93 molecule)
- MEAK7 (MTOR associated protein MEAK7)
- NENF (neudesin neurotrophic factor)
- PTPRF (protein tyrosine phosphatase receptor type F)
- SYTL2 (synaptotagmin like 2)
- GNA11 (G protein subunit alpha 11)
- KIF18B (kinesin family member 18B)
- ACSF2 (acyl-CoA synthetase family member 2)
- ADCK2 (aarF domain containing kinase 2)
- ASAP2 (ArfGAP with SH3 domain, ankyrin repeat and PH domain 2)
- ASS1 (argininosuccinate synthase 1)
- AVEN (apoptosis and caspase activation inhibitor)
- IFT122 (intraflagellar transport 122)
- NPR2 (natriuretic peptide receptor 2)
- ACTG1 (actin gamma 1)
- NR3C1 (nuclear receptor subfamily 3 group C member 1)
- IGHMBP2 (immunoglobulin mu DNA binding protein 2)
- PTPN6 (protein tyrosine phosphatase non-receptor type 6)
- ASPN (asporin)
- KIF20A (kinesin family member 20A)
- AMDHD2 (amidohydrolase domain containing 2)
- ARHGAP28 (Rho GTPase activating protein 28)
- NTRK2 (neurotrophic receptor tyrosine kinase 2)
- AASS (aminoadipate-semialdehyde synthase)
- CDH3 (cadherin 3)
- GP9 (glycoprotein IX platelet)
- PTK2B (protein tyrosine kinase 2 beta)
- GAPDH (glyceraldehyde-3-phosphate dehydrogenase)
- SMC3 (structural maintenance of chromosomes 3)
- BRD3OS (BRD3 opposite strand)

Down-regulated or lower (33):
CRLF1, CPSF6, ABCD3, ATF7IP, ZNF821, GP2, ZNF79, CCL5, DHRS2, IPO13, BCAP29, ZNF787, SMYD3, ZNF862, ZNHIT2, CALM1, EDAR, PPP1R17, ZNF91, ZNHIT6, NUDT7, BBS7, PHKB, ZNHIT3, PRB1,
HNRNPH2, G6PC2, HHEX, ZNF783, CADM4, ADI1, ADGRB3, NT5DC2

Gene set: CPC008 HCC515 6H-ncgc00010428-03-10.0
